Silenced gene: VPS25
Species: Homo sapiens
Database: CM4AI KOLF21J CRISPRi Gene Perturbation Atlas, Harmonizome

Up-regulated genes (254):
ABCA9, ABCG2, ACTA1, ADAP2, ADGRG1, ADRA1B, AGBL1, AGR2, AHI1, ALG8, AMY2A, ANKRD7, ANPEP, AP4B1, AP5S1, ARHGEF15, AXDND1, B3GNT9, BCL2L15, BNC1, BSX, C11orf91, C2CD4A, CA7, CABS1,
CACNA1F, CAGE1, CASP4, CATSPERT, CBX4, CCDC121, CCDC194, CCDC22, CCDC83, CD8A, CDCA5, CDK20, CERCAM, CFAP74, CHRNA1, CIMIP5, CITED1, CNR2, CPA4, CPHXL, CRIP1, CRIPTO3, CRYGS, CSF1R, CSTL1,
CXCL14, CYBB, CYP2J2, DDX53, DGKH, DNAAF6, DNAAF8, DNAJB13, DRD3, DRD4, DRICH1, DTNA, DUSP10, EFHB, ELF4, ENTPD2, EPN2, EPO, ESR1, FAM186A, FAM9B, FANCI, FDX1, FGF7, FLACC1,
FNDC1, FNDC8, FOSB, FOXJ1, FOXN4, FTL, FXYD3, GABRB1, GAREM1, GFRA3, GJA4, GPR156, GPR22, GRM6, HARBI1, HINFP, HPGD, HSF5, HSPB6, ICAM4, ICAM5, IGSF6, IL15RA, IL5RA, INO80,
IQCF1, ISM1, KCNA2, KCNS1, KCTD11, KCTD16, KCTD4, KIAA1755, KIF19, KLF4, KLHL6, KLK14, KLK9, LANCL3, LEF1, LGSN, LIPE, LOC124906010, LOC124906892, LRP1B, LRRIQ4, LTB4R, LYST, MAB21L1, MAP2K7,
MARCHF10, MBTD1, MC1R, MEA1, MKKS, MPPED1, MR1, MS4A4A, MTHFS, MYBPC1, MYO7A, MYPN, NACA2, NADSYN1, NCF2, NPIPB12, NR1I2, NUPR1, NWD2, NYX, OC90, OR14A2, OR2AT4, OTOP2, OVCH1,
PCDH20, PCDHA7, PCDHGA12, PCDHGA9, PCID2, PDF, PGLYRP2, PIGZ, PIK3R6, PLEKHN1, PLPP1, PON1, PPIL3, PPP1R10, PPP1R21, PRODH2, PRR4, PSORS1C2, PTGFR, PTX3, RBMXL1, RFX8, RHOQ, RMND1, RNASE1,
RNF44, RPA1, RSPO3, RTBDN, SAMD15, SERGEF, SFRP4, SIN3B, SLA, SLAMF6, SLC14A1, SLC31A2, SLC39A4, SLC6A4, SLFN14, SMCHD1, SMIM36, SNN, SNTN, SP140, SPARC, SPINK1, SRSF9, SSUH2, STARD5,
TANC2, TANK, TAS2R10, TBX1, TCIRG1, TERB1, THSD8, TIGD6, TMEM106C, TMEM132C, TMEM18, TMEM187, TMEM67, TNN, TPH1, TPTE2, TRAF1, TRIB3, TRIM62, TRIM72, TRPC7, TSLP, TSPAN16, TTC12, TUBA8,
UBE2L5, UNC5A, UNC93A, UPK1A, UPK3B, USP50, UTP18, UTS2B, VEZT, VWA3A, VWF, WFDC13, WFDC3, XG, XKR3, ZACN, ZAP70, ZCCHC18, ZNF208, ZNF284, ZNF324, ZNF470, ZNF527, ZNF534, ZNF540,
ZNF555, ZNF582, ZNF816, ZSCAN22
